# Iloprost

Organism: Homo sapiens
Source: Harmonizome dataset DeepCoverMOA Drug Mechanisms of Action
Set type: drug perturbation
Association: gene-small molecule associations by differential expression of gene following small molecule perturbation
Measurement: protein expression by mass spectrometry

High expression (100):
- SYT17 (synaptotagmin 17)
- ANGPTL4 (angiopoietin like 4)
- PIP (prolactin induced protein)
- AXIN2 (axin 2)
- DNAH12 (dynein axonemal heavy chain 12)
- RPL26 (ribosomal protein L26)
- NME2 (NME/NM23 nucleoside diphosphate kinase 2)
- H2AC21 (H2A clustered histone 21)
- TTLL4 (tubulin tyrosine ligase like 4)
- SNRPD1 (small nuclear ribonucleoprotein D1 polypeptide)
- MRPL57 (mitochondrial ribosomal protein L57)
- TIMM10B (translocase of inner mitochondrial membrane 10B)
- GSTO1 (glutathione S-transferase omega 1)
- RPL17 (ribosomal protein L17)
- MYH16 (myosin heavy chain 16)
- PWWP2B (PWWP domain containing 2B)
- GID8 (GID complex subunit 8 homolog)
- SEPTIN4 (septin 4)
- C12orf60 (chromosome 12 open reading frame 60)
- S100A6 (S100 calcium binding protein A6)
- COX4I1 (cytochrome c oxidase subunit 4I1)
- MICOS10 (mitochondrial contact site and cristae organizing system subunit 10)
- HSPA8 (heat shock protein family A (Hsp70) member 8)
- HNRNPU (heterogeneous nuclear ribonucleoprotein U)
- MDH2 (malate dehydrogenase 2)
- RPL3L (ribosomal protein L3 like)
- E2F7 (E2F transcription factor 7)
- ATP5IF1 (ATP synthase inhibitory factor subunit 1)
- ANKRD13B (ankyrin repeat domain 13B)
- NAA50 (N-alpha-acetyltransferase 50, NatE catalytic subunit)
- RPS23 (ribosomal protein S23)
- HMGA1 (high mobility group AT-hook 1)
- H1-4 (H1.4 linker histone, cluster member)
- PSMA6 (proteasome 20S subunit alpha 6)
- PGAM4 (phosphoglycerate mutase family member 4)
- SET (SET nuclear proto-oncogene)
- SP100 (SP100 nuclear body protein)
- PRDX1 (peroxiredoxin 1)
- HNRNPA1 (heterogeneous nuclear ribonucleoprotein A1)
- CCDC91 (coiled-coil domain containing 91)
- SPTBN4 (spectrin beta, non-erythrocytic 4)
- RPL10 (ribosomal protein L10)
- ZNF700 (zinc finger protein 700)
- PREX1 (phosphatidylinositol-3,4,5-trisphosphate dependent Rac exchange factor 1)
- RHOC (ras homolog family member C)
- ENO1 (enolase 1)
- EZR (ezrin)
- CCDC9B (coiled-coil domain containing 9B)
- CPT1A (carnitine palmitoyltransferase 1A)
- SEMA6B (semaphorin 6B)
- ACAA2 (acetyl-CoA acyltransferase 2)
- EEF1A1P5 (eukaryotic translation elongation factor 1 alpha 1 pseudogene 5)
- PCNP (PEST proteolytic signal containing nuclear protein)
- CHCHD4 (coiled-coil-helix-coiled-coil-helix domain containing 4)
- H2AC18 (H2A clustered histone 18)
- BRMS1 (BRMS1 transcriptional repressor and anoikis regulator)
- ALG8 (ALG8 alpha-1,3-glucosyltransferase)
- DOCK3 (dedicator of cytokinesis 3)
- BANF1 (barrier to autointegration nuclear assembly factor 1)
- RPS19 (ribosomal protein S19)
- RPL34 (ribosomal protein L34)
- RPL4 (ribosomal protein L4)
- CLASP1 (cytoplasmic linker associated protein 1)
- TPM3 (tropomyosin 3)
- MIEF1 (mitochondrial elongation factor 1)
- RPS10 (ribosomal protein S10)
- EIF4A1 (eukaryotic translation initiation factor 4A1)
- NUCKS1 (nuclear casein kinase and cyclin dependent kinase substrate 1)
- YWHAH (tyrosine 3-monooxygenase/tryptophan 5-monooxygenase activation protein eta)
- SASH1 (SAM and SH3 domain containing 1)
- PRMT1 (protein arginine methyltransferase 1)
- RPS17 (ribosomal protein S17)
- ILF2 (interleukin enhancer binding factor 2)
- RPE (ribulose-5-phosphate-3-epimerase)
- RPL23 (ribosomal protein L23)
- SDF2 (stromal cell derived factor 2)
- NRIP1 (nuclear receptor interacting protein 1)
- HNRNPH1 (heterogeneous nuclear ribonucleoprotein H1)
- RPS18 (ribosomal protein S18)
- ZNF721 (zinc finger protein 721)
- RSL1D1 (ribosomal L1 domain containing 1)
- HDAC5 (histone deacetylase 5)
- GAPDHS (glyceraldehyde-3-phosphate dehydrogenase, spermatogenic)
- UBE2G2 (ubiquitin conjugating enzyme E2 G2)
- H2AZ1 (H2A.Z variant histone 1)
- EIF5A (eukaryotic translation initiation factor 5A)
- PRG4 (proteoglycan 4)
- NPHP4 (nephrocystin 4)
- INPP5J (inositol polyphosphate-5-phosphatase J)
- TLL2 (tolloid like 2)
- ZSCAN20 (zinc finger and SCAN domain containing 20)
- PPP1R13B (protein phosphatase 1 regulatory subunit 13B)
- POLR1D (RNA polymerase I and III subunit D)
- CFL1 (cofilin 1)
- MRPL34 (mitochondrial ribosomal protein L34)
- DYNLL2 (dynein light chain LC8-type 2)
- MIDN (midnolin)
- FCHSD2 (FCH and double SH3 domains 2)
- DCTPP1 (dCTP pyrophosphatase 1)
- BOLA2 (bolA family member 2)

Low expression (100):
- MED12L (mediator complex subunit 12L)
- TRIB3 (tribbles pseudokinase 3)
- SEMA3B (semaphorin 3B)
- PEX7 (peroxisomal biogenesis factor 7)
- ABHD2 (abhydrolase domain containing 2, acylglycerol lipase)
- TMEM248 (transmembrane protein 248)
- IL10RB (interleukin 10 receptor subunit beta)
- TSPAN3 (tetraspanin 3)
- NAA38 (N-alpha-acetyltransferase 38, NatC auxiliary subunit)
- SYN1 (synapsin I)
- ZBTB38 (zinc finger and BTB domain containing 38)
- METTL22 (methyltransferase 22, Kin17 lysine)
- TRIM35 (tripartite motif containing 35)
- PSMC1 (proteasome 26S subunit, ATPase 1)
- HBA1 (hemoglobin subunit alpha 1)
- ZNF197 (zinc finger protein 197)
- TIMM9 (translocase of inner mitochondrial membrane 9)
- PALB2 (partner and localizer of BRCA2)
- ARG2 (arginase 2)
- MARCKS (myristoylated alanine rich protein kinase C substrate)
- PES1 (pescadillo ribosomal biogenesis factor 1)
- BBS9 (Bardet-Biedl syndrome 9)
- TRMO (tRNA methyltransferase O)
- PCLO (piccolo presynaptic cytomatrix protein)
- FN1 (fibronectin 1)
- SERPINI1 (serpin family I member 1)
- COPS4 (COP9 signalosome subunit 4)
- ZNF445 (zinc finger protein 445)
- SLC39A4 (solute carrier family 39 member 4)
- COL17A1 (collagen type XVII alpha 1 chain)
- PHF1 (PHD finger protein 1)
- HSPG2 (heparan sulfate proteoglycan 2)
- IGFBP5 (insulin like growth factor binding protein 5)
- NRP1 (neuropilin 1)
- XRCC5 (X-ray repair cross complementing 5)
- THBS1 (thrombospondin 1)
- ZNF428 (zinc finger protein 428)
- CCAR2 (cell cycle and apoptosis regulator 2)
- MIS12 (MIS12 kinetochore complex component)
- C1QTNF3 (C1q and TNF related 3)
- ARSG (arylsulfatase G)
- CDC26 (cell division cycle 26)
- ALKBH5 (alkB homolog 5, RNA demethylase)
- CD63 (CD63 molecule)
- B3GALNT1 (beta-1,3-N-acetylgalactosaminyltransferase 1 (Globoside blood group))
- ARHGEF28 (Rho guanine nucleotide exchange factor 28)
- LIX1L (limb and CNS expressed 1 like)
- DMD (dystrophin)
- ZMYM6 (zinc finger MYM-type containing 6)
- NPDC1 (neural proliferation, differentiation and control 1)
- KCNAB2 (potassium voltage-gated channel subfamily A regulatory beta subunit 2)
- TNNI3 (troponin I3, cardiac type)
- EXT1 (exostosin glycosyltransferase 1)
- DDX46 (DEAD-box helicase 46)
- CCDC158 (coiled-coil domain containing 158)
- GPATCH2L (G-patch domain containing 2 like)
- LAPTM4A (lysosomal protein transmembrane 4 alpha)
- SMARCC2 (SWI/SNF related BAF chromatin remodeling complex subunit C2)
- NDFIP1 (Nedd4 family interacting protein 1)
- BOK (BCL2 family apoptosis regulator BOK)
- STARD5 (StAR related lipid transfer domain containing 5)
- ELOVL6 (ELOVL fatty acid elongase 6)
- IFRD1 (interferon related developmental regulator 1)
- PTPRB (protein tyrosine phosphatase receptor type B)
- SAXO6 (stabilizer of axonemal microtubules 6)
- CCDC167 (coiled-coil domain containing 167)
- IL6ST (interleukin 6 cytokine family signal transducer)
- IGFBP6 (insulin like growth factor binding protein 6)
- GTPBP2 (GTP binding protein 2)
- ADCY6 (adenylate cyclase 6)
- ZBTB4 (zinc finger and BTB domain containing 4)
- MSANTD4 (Myb/SANT DNA binding domain containing 4 with coiled-coils)
- NOP16 (NOP16 nucleolar protein)
- ATE1 (arginyltransferase 1)
- SERINC5 (serine incorporator 5)
- ZNF526 (zinc finger protein 526)
- CCDC102A (coiled-coil domain containing 102A)
- NRXN3 (neurexin 3)
- GPRC5C (G protein-coupled receptor class C group 5 member C)
- NPEPL1 (aminopeptidase like 1)
- BTBD3 (BTB domain containing 3)
- RNF111 (ring finger protein 111)
- ABHD3 (abhydrolase domain containing 3, phospholipase)
- F13A1 (coagulation factor XIII A chain)
- ATF6B (activating transcription factor 6 beta)
- CCDC90B (coiled-coil domain containing 90B)
- CHPF (chondroitin polymerizing factor)
- UPP1 (uridine phosphorylase 1)
- CA13 (carbonic anhydrase 13)
- KIAA1210 (KIAA1210)
- ABHD18 (abhydrolase domain containing 18)
- CAPZB (capping actin protein of muscle Z-line subunit beta)
- SERPINE1 (serpin family E member 1)
- ARHGEF4 (Rho guanine nucleotide exchange factor 4)
- FLNB (filamin B)
- PCDHGA10 (protocadherin gamma subfamily A, 10)
- TBC1D13 (TBC1 domain family member 13)
- TSPAN5 (tetraspanin 5)
- COL14A1 (collagen type XIV alpha 1 chain)
- TMPPE (transmembrane protein with metallophosphoesterase domain)

Link: https://pubchem.ncbi.nlm.nih.gov/compound/5311181
